Organism: Homo sapiens
Source: Enrichr library LINCS L1000 Chem Pert Consensus Sigs
Set type: genes differentially expressed after treatment with a drug or compound
Resource: https://maayanlab.cloud/sigcom-lincs/#/Download

Up-regulated or higher (243):
ACAD8, ACOX2, ADCY9, ADD3, ADGRF5, ANKRD6, ANP32E, AP1S2, AREG, ARGLU1, AUTS2, AZIN1, BIK, BLNK, BMP4, BRD2, BTG2, CALB1, CARMIL1, CASP2, CAST, CCL20, CCN1, CCNA1, CCND2,
CCR2, CD200, CD55, CD69, CDC45, CDH1, CDH3, CEACAM5, CEMIP, CEP55, CERS6, CFLAR, CHAC1, CHD1, CHL1, CHST2, CLEC11A, CLIP3, CNTNAP2, COL10A1, COL11A1, COL5A2, COQ8A, COTL1, CPSF1,
CRNN, CRYBG1, CSRP2, CTSB, CXCL13, CXCL3, DCK, DDX3Y, DEGS1, DNAJB6, DOCK9, DPYSL2, E2F2, EFHD1, EFNB2, EFNB3, EGR3, EHD3, EIF1AY, EIF5, ENC1, EPCAM, ESRP1, ETS1, EXPH5,
FABP7, FAM169A, FBXL12, FEZ2, FILIP1L, FKBP14, FOSL2, FRMD4B, FST, FZD6, GALNT11, GALNT3, GAS1, GASK1B, GATA6, GBP1, GCA, GJA1, GLUL, GNAQ, GPR183, HACD3, HERPUD1, HIPK3, HPSE,
HSPA1A, HSPA2, HSPA6, IARS2, IDH2, IER5, IGFBP1, IL17RA, IL27RA, IMPA2, INSR, JAK2, JUP, KCTD12, KDM5D, KLK10, KLK11, KLK6, KLK7, KLK8, KRT15, LAMA3, LBH, LEF1, LGR5,
LMNB1, LMO2, LRRC15, LXN, LY75, MAL, MCTP1, MDFIC, MEF2C, MMP12, MMP9, MSH2, MSH6, MSLN, MTF2, MYCL, MYH10, MYOF, NDRG1, NEK2, NELL2, NMU, NPEPL1, NR1D2, NR4A2,
NRN1, NSG1, NTS, NUSAP1, OGT, OSBPL3, PAK1, PDE4B, PDIA3, PDLIM1, PEG3, PELI2, PHF8, PIK3R1, PKP2, PLAC8, PLCL1, PLS3, PODXL, PRKAR2B, PRKCB, PROM1, PRSS16, PTBP3, PTGS2,
PTPRE, PTPRZ1, RAB21, RAB25, RAD23B, RALBP1, RAP2A, RASIP1, RBM15B, RCAN1, RCOR1, RNASET2, RPA2, RPS4Y1, RTN2, RUFY3, S100A7, S100A8, S100A9, SCML1, SCP2, SDF2L1, SERPINB5, SH3YL1, SHB,
SLC25A46, SLC2A3, SLC35A3, SLC37A4, SLC39A4, SLC5A6, SLC7A8, SMARCC1, SORD, SORL1, SPARC, SPIN1, SRD5A1, ST18, ST6GALNAC5, STON1, STXBP1, SYNGR1, TACSTD2, TARBP1, TBC1D4, TCF20, TFCP2, TFPI2, TIMM22,
TM4SF1, TMEM158, TNFAIP3, TNNT1, TOB1, TPBG, TSPAN8, TUBB2A, UPF3B, USP9Y, WNT5A, WWC2, ZBED2, ZBTB18, ZNF430, ZNF665, ZNF83, ZWINT

Down-regulated or lower (244):
CDH19, TRIB3, GCH1, ADIRF, NKX3-1, P4HTM, ZDHHC4, SERPINI1, NIT1, TP53I3, RIN3, SLC25A13, WIPF1, COL4A5, FRZB, AGR2, LGALS1, GRN, TNFRSF10B, HAVCR1, ELN, BID, RXYLT1, FKBP11, S100A4,
JCHAIN, IDS, UCHL1, PENK, GCG, DBN1, HLA-DQA1, CLCA1, MICALL1, EYA1, UGDH, AQP3, PTGES, PPOX, MAP7, IFIT1, YTHDF1, VPS72, LAPTM4B, POLD4, MYO1E, C1RL, TAPBP, RELB, MBNL2,
B4GALT5, RBP1, AXL, DEFB1, ARG1, SLC6A8, PGAP3, PLP1, GEM, COL6A2, TKTL1, BANP, SERPINA3, MAEA, COCH, CCN3, CD63, CSRP1, PHLDA1, XPO7, DDX42, GUCY1A1, ORC1, CYP1B1, SRGN,
NAMPT, PLTP, ACKR1, GYG1, APOD, AKR1B10, NTRK2, WTAP, STK10, IL2RB, SCRG1, UBXN2B, IL13RA2, DSE, TNKS, ZNF423, CLDN4, ITGA3, GALNT7, PHLPP2, SEL1L3, SDF4, GSTA1, PPP1R3C, NETO2,
AP1S1, NR3C1, LAPTM5, CBS, HSPB8, SERPINA5, BEX3, MGAT4B, AQP8, MT1E, FAM193A, ORMDL2, PPP3CA, SLC75A1, PTPRC, MGLL, ARMCX6, CAMK2N1, COL15A1, TM7SF2, MOCOS, CTSS, PDGFD, IL32, SNX7,
GFOD1, COL9A3, FASN, FBXO11, NPRL2, ISG15, UGT2B15, ATP2A3, PRDX2, TPD52L1, GAA, TPP1, SPRED2, ZHX2, ALOX5, AKR1C2, RSAD2, AKR1C1, MT1M, ETNPPL, MGST3, PPFIBP2, IFI30, NNMT, AMMECR1,
ELK3, PPIC, HEXA, AKAP8L, CCL5, VPS37B, MFAP2, TCEA1, PCK2, PLEKHM1, EEF1A2, CPE, INSIG1, C6, TSPAN1, FGF13, KIAA0232, CGRRF1, ID3, TXNRD1, ASNS, PFN2, SLC27A2, SPINK1, EDN3,
SCUBE2, CRIP1, NUP133, PTGDS, RUBCNL, HTATIP2, CASP7, GRB7, CLU, GPER1, THBS4, WNT5B, FAM110B, KRT7, STAP2, HLA-DRA, C1QB, MEOX2, LPCAT1, SLC38A1, PLA2G2A, AKR7A2, S100A2, KLRB1, ENO2,
CA2, VCAM1, RRAS2, NXPE4, UGT2B17, PRKACB, KCNN3, RAPGEF2, CADM1, DEFA4, ADAT1, ZEB1, CDH2, PCGF2, ZFP36L1, KANK2, MATN2, FABP4, LTBP1, L1CAM, MT1X, SFN, CD59, MAMLD1, JAM2,
UGT2A3, GNAS, TCEAL9, CXCL12, UBE2E3, PLS1, CHMP4A, TCIM, CRP, CD58, PRG4, GGH, ENPP4, WASHC4, CLDND1, TRIM37, AKR1C3, CYTL1, OLFM4

Gene set: Maltobionic-Acid
